Gene set: BRD-K42728290_NVP-BGJ398_MCF7_24_h_0.04_um
Species: Homo sapiens
Database: Harmonizome dataset LINCS L1000 CMAP Signatures of Differentially Expressed Genes for Small Molecules
Set type: small molecule perturbation
Association: gene-small molecule associations by differential expression of gene following small molecule perturbation
Measurement: gene expression by L1000 assay

Increased expression (29):
- ITGA5 (integrin subunit alpha 5)
- NID2 (nidogen 2)
- CHI3L1 (chitinase 3 like 1)
- E2F2 (E2F transcription factor 2)
- EPAS1 (endothelial PAS domain protein 1)
- GDF15 (growth differentiation factor 15)
- ADAM10 (ADAM metallopeptidase domain 10)
- CCDC92 (coiled-coil domain containing 92)
- PEX11A (peroxisomal biogenesis factor 11 alpha)
- 1060P11.3
- USP3 (ubiquitin specific peptidase 3)
- SOD2 (superoxide dismutase 2)
- ADCY1 (adenylate cyclase 1)
- KLHL21 (kelch like family member 21)
- SPAG4 (sperm associated antigen 4)
- GPX3 (glutathione peroxidase 3)
- RARRES1 (retinoic acid receptor responder 1)
- PLIN2 (perilipin 2)
- DEGS1 (delta 4-desaturase, sphingolipid 1)
- SLC38A1 (solute carrier family 38 member 1)
- TRA2A (transformer 2 alpha homolog)
- CP (ceruloplasmin)
- KYNU (kynureninase)
- GNA15 (G protein subunit alpha 15)
- CDC42 (cell division cycle 42)
- MAOA (monoamine oxidase A)
- CREB1 (cAMP responsive element binding protein 1)
- GPNMB (glycoprotein nmb)
- GBP2 (guanylate binding protein 2)

Decreased expression (17):
- QDPR (quinoid dihydropteridine reductase)
- COPS7A (COP9 signalosome subunit 7A)
- CYP4B1 (cytochrome P450 family 4 subfamily B member 1)
- ID1 (inhibitor of DNA binding 1)
- ADI1 (acireductone dioxygenase 1)
- MYCBP (MYC binding protein)
- PSPH (phosphoserine phosphatase)
- ATF1 (activating transcription factor 1)
- CNN3 (calponin 3)
- DNAJC12 (DnaJ heat shock protein family (Hsp40) member C12)
- NME1 (NME/NM23 nucleoside diphosphate kinase 1)
- ESR1 (estrogen receptor 1)
- INHBB (inhibin subunit beta B)
- RPS11 (ribosomal protein S11)
- DLK1 (delta like non-canonical Notch ligand 1)
- METRN (meteorin, glial cell differentiation regulator)
- PSMD9 (proteasome 26S subunit, non-ATPase 9)
